Gene set: BRD-U51024685_HG-6-64-01_HEPG2_24_h_1.11_um
Species: Homo sapiens
Database: Harmonizome dataset LINCS L1000 CMAP Signatures of Differentially Expressed Genes for Small Molecules
Set type: small molecule perturbation
Association: gene-small molecule associations by differential expression of gene following small molecule perturbation
Measurement: gene expression by L1000 assay

Increased expression (60):
- 1060P11.3
- AARS1 (alanyl-tRNA synthetase 1)
- ABL1 (ABL proto-oncogene 1, non-receptor tyrosine kinase)
- AKR1C1 (aldo-keto reductase family 1 member C1)
- AKR1C2 (aldo-keto reductase family 1 member C2)
- ARHGEF2 (Rho/Rac guanine nucleotide exchange factor 2)
- ATF4 (activating transcription factor 4)
- BASP1 (brain abundant membrane attached signal protein 1)
- BID (BH3 interacting domain death agonist)
- C5 (complement C5)
- CARS1 (cysteinyl-tRNA synthetase 1)
- CBS (cystathionine beta-synthase)
- CEACAM6 (CEA cell adhesion molecule 6)
- CEBPB (CCAAT enhancer binding protein beta)
- CST3 (cystatin C)
- DDIT4 (DNA damage inducible transcript 4)
- DST (dystonin)
- EHF (ETS homologous factor)
- EIF4EBP1 (eukaryotic translation initiation factor 4E binding protein 1)
- ERBB3 (erb-b2 receptor tyrosine kinase 3)
- GPX2 (glutathione peroxidase 2)
- GSE1 (Gse1 coiled-coil protein)
- GSN (gelsolin)
- HMGCS2 (3-hydroxy-3-methylglutaryl-CoA synthase 2)
- HP (haptoglobin)
- IGFBP1 (insulin like growth factor binding protein 1)
- IGFBP3 (insulin like growth factor binding protein 3)
- IRS2 (insulin receptor substrate 2)
- KIT (KIT proto-oncogene, receptor tyrosine kinase)
- KLF4 (KLF transcription factor 4)
- KLF9 (KLF transcription factor 9)
- MAN2A1 (mannosidase alpha class 2A member 1)
- MAP1B (microtubule associated protein 1B)
- MARCKS (myristoylated alanine rich protein kinase C substrate)
- MTHFD2 (methylenetetrahydrofolate dehydrogenase (NADP+ dependent) 2, methenyltetrahydrofolate cyclohydrolase)
- MYO10 (myosin X)
- NDRG2 (NDRG family member 2)
- NR1D2 (nuclear receptor subfamily 1 group D member 2)
- NUPR1 (nuclear protein 1, transcriptional regulator)
- PADI2 (peptidyl arginine deiminase 2)
- PCK2 (phosphoenolpyruvate carboxykinase 2, mitochondrial)
- PDCD4 (programmed cell death 4)
- PDGFA (platelet derived growth factor subunit A)
- PER1 (period circadian regulator 1)
- PHGDH (phosphoglycerate dehydrogenase)
- PLPP3 (phospholipid phosphatase 3)
- PSAT1 (phosphoserine aminotransferase 1)
- REPIN1 (replication initiator 1)
- S100P (S100 calcium binding protein P)
- SARS1 (seryl-tRNA synthetase 1)
- SATB2 (SATB homeobox 2)
- SCARB2 (scavenger receptor class B member 2)
- SERPINA3 (serpin family A member 3)
- SLC2A10 (solute carrier family 2 member 10)
- SLC39A8 (solute carrier family 39 member 8)
- SLC7A11 (solute carrier family 7 member 11)
- SNHG32 (small nucleolar RNA host gene 32)
- TF (transferrin)
- TLE2 (TLE family member 2, transcriptional corepressor)
- YARS1 (tyrosyl-tRNA synthetase 1)

Decreased expression (57):
- ADIRF (adipogenesis regulatory factor)
- ANXA3 (annexin A3)
- ARHGAP29 (Rho GTPase activating protein 29)
- BACE2 (beta-secretase 2)
- BIRC5 (baculoviral IAP repeat containing 5)
- CADM1 (cell adhesion molecule 1)
- CALB1 (calbindin 1)
- CASP7 (caspase 7)
- CCN3 (cellular communication network factor 3)
- CCNA2 (cyclin A2)
- CD200 (CD200 molecule)
- CDC42 (cell division cycle 42)
- CDK1 (cyclin dependent kinase 1)
- CEP15 (centrosomal protein 15)
- CKS2 (CDC28 protein kinase regulatory subunit 2)
- COL1A2 (collagen type I alpha 2 chain)
- CSRP2 (cysteine and glycine rich protein 2)
- CYCS (cytochrome c, somatic)
- DHRS2 (dehydrogenase/reductase 2)
- DLGAP5 (DLG associated protein 5)
- DNAJA1 (DnaJ heat shock protein family (Hsp40) member A1)
- DNTT (DNA nucleotidylexotransferase)
- EBP (EBP cholestenol delta-isomerase)
- FEN1 (flap structure-specific endonuclease 1)
- GNAS (GNAS complex locus)
- H1-2 (H1.2 linker histone, cluster member)
- H2AX (H2A.X variant histone)
- HMGCS1 (3-hydroxy-3-methylglutaryl-CoA synthase 1)
- HSPA8 (heat shock protein family A (Hsp70) member 8)
- IDI1 (isopentenyl-diphosphate delta isomerase 1)
- JPT1 (Jupiter microtubule associated homolog 1)
- L1CAM (L1 cell adhesion molecule)
- LAMA3 (laminin subunit alpha 3)
- LAMP5 (lysosome associated membrane protein 5)
- LGALS3 (galectin 3)
- LOC100505650
- LPAR6 (lysophosphatidic acid receptor 6)
- LUM (lumican)
- LYZ (lysozyme)
- MAGEB2 (MAGE family member B2)
- PDZK1 (PDZ domain containing 1)
- PGK1 (phosphoglycerate kinase 1)
- PIK3C2B (phosphatidylinositol-4-phosphate 3-kinase catalytic subunit type 2 beta)
- PNP (purine nucleoside phosphorylase)
- POLE2 (DNA polymerase epsilon 2, accessory subunit)
- PTGER4 (prostaglandin E receptor 4)
- PTPRK (protein tyrosine phosphatase receptor type K)
- RRAS2 (RAS related 2)
- RRM2 (ribonucleotide reductase regulatory subunit M2)
- S100A2 (S100 calcium binding protein A2)
- S100A4 (S100 calcium binding protein A4)
- SGCB (sarcoglycan beta)
- SLC1A1 (solute carrier family 1 member 1)
- SLC6A8 (solute carrier family 6 member 8)
- SOX4 (SRY-box transcription factor 4)
- SPARC (secreted protein acidic and cysteine rich)
- TSPAN7 (tetraspanin 7)
